Organism: Homo sapiens
Source: Enrichr library LINCS L1000 Chem Pert
Set type: genes differentially expressed after treatment with a drug or compound
Resource: https://clue.io/

Up-regulated or higher (72):
- AAK1 (AP2 associated kinase 1)
- ABR (ABR activator of RhoGEF and GTPase)
- ACKR4 (atypical chemokine receptor 4)
- ADCYAP1 (adenylate cyclase activating polypeptide 1)
- ADSL (adenylosuccinate lyase)
- AKIRIN2-AS1
- AKR1A1 (aldo-keto reductase family 1 member A1)
- ALMS1 (ALMS1 centrosome and basal body associated protein)
- APEH (acylaminoacyl-peptide hydrolase)
- APIP (APAF1 interacting protein)
- APMAP (adipocyte plasma membrane associated protein)
- AR (androgen receptor)
- ASAP3 (ArfGAP with SH3 domain, ankyrin repeat and PH domain 3)
- BNIP3 (BCL2 interacting protein 3)
- BTBD7 (BTB domain containing 7)
- CALCRL (calcitonin receptor like receptor)
- CAPN9 (calpain 9)
- CCDC144A (coiled-coil domain containing 144A)
- CCDC86 (coiled-coil domain containing 86)
- CCL25 (C-C motif chemokine ligand 25)
- CDC14B (cell division cycle 14B)
- CEP290 (centrosomal protein 290)
- CFH (complement factor H)
- CHCHD7 (coiled-coil-helix-coiled-coil-helix domain containing 7)
- COPS7B (COP9 signalosome subunit 7B)
- COPS8 (COP9 signalosome subunit 8)
- CREBL2 (cAMP responsive element binding protein like 2)
- DDR2 (discoidin domain receptor tyrosine kinase 2)
- DECR2 (2,4-dienoyl-CoA reductase 2)
- DENR (density regulated re-initiation and release factor)
- DKK3 (dickkopf Wnt signaling pathway inhibitor 3)
- DNAH3 (dynein axonemal heavy chain 3)
- DPF2 (double PHD fingers 2)
- DPT (dermatopontin)
- DST (dystonin)
- DUSP22 (dual specificity phosphatase 22)
- ENPP1 (ectonucleotide pyrophosphatase/phosphodiesterase 1)
- ESR1 (estrogen receptor 1)
- ESRRA (estrogen related receptor alpha)
- ETV2 (ETS variant transcription factor 2)
- FAM135A (family with sequence similarity 135 member A)
- FBXO9 (F-box protein 9)
- FERMT2 (FERM domain containing kindlin 2)
- GNAI2 (G protein subunit alpha i2)
- GTPBP8 (GTP binding protein 8)
- GYG2 (glycogenin 2)
- HLA-DRA (major histocompatibility complex, class II, DR alpha)
- HSPH1 (heat shock protein family H (Hsp110) member 1)
- IL13RA1 (interleukin 13 receptor subunit alpha 1)
- IMP4 (IMP U3 small nucleolar ribonucleoprotein 4)
- KAZN (kazrin, periplakin interacting protein)
- KCNA2 (potassium voltage-gated channel subfamily A member 2)
- LAMA3 (laminin subunit alpha 3)
- MELK (maternal embryonic leucine zipper kinase)
- NPY (neuropeptide Y)
- NREP (neuronal regeneration related protein)
- OTUB1 (OTU deubiquitinase, ubiquitin aldehyde binding 1)
- PLS1 (plastin 1)
- PPIG (peptidylprolyl isomerase G)
- PPP2R5D (protein phosphatase 2 regulatory subunit B'delta)
- RETREG2 (reticulophagy regulator family member 2)
- SKIC2 (SKI2 subunit of superkiller complex)
- STAT3 (signal transducer and activator of transcription 3)
- STK10 (serine/threonine kinase 10)
- TAF7L (TATA-box binding protein associated factor 7 like)
- TGOLN2 (trans-golgi network protein 2)
- TMEM230 (transmembrane protein 230)
- TRPM3 (transient receptor potential cation channel subfamily M member 3)
- VARS1 (valyl-tRNA synthetase 1)
- ZNF586 (zinc finger protein 586)
- ZNF821 (zinc finger protein 821)
- ZNF862 (zinc finger protein 862)

Down-regulated or lower (46):
- ABL2 (ABL proto-oncogene 2, non-receptor tyrosine kinase)
- ACVR1 (activin A receptor type 1)
- ACYP2 (acylphosphatase 2)
- ADRB3 (adrenoceptor beta 3)
- ALDH1L1 (aldehyde dehydrogenase 1 family member L1)
- AP2S1 (adaptor related protein complex 2 subunit sigma 1)
- ARL3 (ARF like GTPase 3)
- ARMCX6 (armadillo repeat containing X-linked 6)
- BPHL (biphenyl hydrolase like)
- BRCA2 (BRCA2 DNA repair associated)
- BTK (Bruton tyrosine kinase)
- C1QBP (complement C1q binding protein)
- CACNA1G (calcium voltage-gated channel subunit alpha1 G)
- CAMK2A (calcium/calmodulin dependent protein kinase II alpha)
- CAPZA2 (capping actin protein of muscle Z-line subunit alpha 2)
- CDC14A (cell division cycle 14A)
- CROCCP2 (CROCC pseudogene 2)
- CTNND1 (catenin delta 1)
- CYP2A7P1 (cytochrome P450 family 2 subfamily A member 7 pseudogene 1)
- DCAF8 (DDB1 and CUL4 associated factor 8)
- DMAC2L (distal membrane arm assembly component 2 like)
- DNAAF2 (dynein axonemal assembly factor 2)
- EIF3M (eukaryotic translation initiation factor 3 subunit M)
- FGA (fibrinogen alpha chain)
- FHL2 (four and a half LIM domains 2)
- FOXG1 (forkhead box G1)
- GAA (alpha glucosidase)
- GOSR2 (golgi SNAP receptor complex member 2)
- HINT1 (histidine triad nucleotide binding protein 1)
- HLA-DMA (major histocompatibility complex, class II, DM alpha)
- HRC (histidine rich calcium binding protein)
- HSPA1A (heat shock protein family A (Hsp70) member 1A)
- INTS9 (integrator complex subunit 9)
- JMJD6 (jumonji domain containing 6, arginine demethylase and lysine hydroxylase)
- LINC01565 (long independently transcribed non-coding RNA 1565)
- MAPKAPK2 (MAPK activated protein kinase 2)
- NRTN (neurturin)
- NUDT21 (nudix hydrolase 21)
- PCM1 (pericentriolar material 1)
- PSMD2 (proteasome 26S subunit ubiquitin receptor, non-ATPase 2)
- PTPRJ (protein tyrosine phosphatase receptor type J)
- RFX5 (regulatory factor X5)
- RUVBL1 (RuvB like AAA ATPase 1)
- SMYD3 (SET and MYND domain containing 3)
- TIMM17B (translocase of inner mitochondrial membrane 17B)
- WDR26 (WD repeat domain 26)

Gene set: CPC013 A375 6H-BRD-K11663430-10.0
